# GSE217071_1_v_2_ythdf2_mouse

Organism: Mus musculus (genes given as human orthologs)
Source: Harmonizome dataset RummaGEO Gene Perturbation Signatures
Set type: gene perturbation
Association: gene-gene perturbation associations by differential expression of genes across RNA-seq samples from NCBI GEO
Measurement: gene expression by RNA-seq

gc1 24h cell line spermatogonia cells wt time 24 h vs yc5 24h cell line gc1 spermatogonia cells ythdf2 ko time 24 h (RummaGEO, )

Increased expression (538):
SELENOW, ATP6V1D, ACAP3, DNAJA1, CD248, XDH, GRINA, STK10, EIF4G2, FAH, CCDC9B, MYADM, PTX3, QSOX1, CNOT12, VIM, ADAMTS1, PLOD1, DCXR, IMPDH1, BCL9L, PDLIM1, IGF2, AHNAK2, LIFR,
TSC1, PDK1, SGSH, TMEM151A, SLC27A4, NDST1, DCTN1, IST1, LEPROT, TRIM56, RASL11A, ISG15, RMC1, SHISA5, NACC2, AP5B1, NDUFA8, ATP6V1G1, CTSA, MUS81, MAP1LC3B, PLBD2, FUCA1, NAPA, P3H4,
PPP4C, TUBGCP6, GLA, NRDC, ANGPTL7, ATP11A, ILK, IPO13, FLNB, NOL3, RHOG, PDPN, GAK, ADGRD1, CLN8, HECTD4, BASP1, SLC12A4, THRAP3, PARM1, RNPEPL1, CC2D1B, ATF5, TGFB1, RND3,
WASHC2C, MDM2, KLHDC8A, TLN1, IVNS1ABP, TRMT1L, TMEM250, SLC4A11, RALB, DLC1, ANAPC2, USP20, MYO1C, CENPV, SDHC, ABCA1, BCL2L1, STAT2, PNPLA2, STAM, SLC30A1, TANC2, PYGO1, RNF114, AEN,
MFGE8, ZNF516, CORO7, NF2, NRK, RSRP1, MEGF8, NAXE, DNAJC5, SIRPA, SYNM, NPC2, PARP12, FLCN, ABCA2, LZTS3, LAMC1, EXOC7, HPS5, PLTP, CCN1, THBS1, S100A11, RNF31, URGCP,
HDAC4, ARL8A, RTP4, SPTBN1, NABP1, SCAP, H6PD, ADAMTSL5, IMP4, MTMR3, TRIM41, ITGA7, ID3, IFI35, KIAA0930, P3H1, RPAP1, HSPG2, SLC16A2, ATOH8, NIBAN2, PCED1A, CYBA, SH3PXD2A, CERCAM,
ASS1, MROH1, GLIPR2, JUN, NOTCH3, PIEZO1, IRF9, ARVCF, DEGS1, HVCN1, COL4A5, HOMER3, UHMK1, FAM32A, HEXA, VIPAS39, TOR1AIP2, ALG8, GXYLT2, TRAPPC6A, CAPN2, MAPKBP1, BTBD6, IFIT2, USP18,
RERE, PARP10, ELMO2, CRY2, PRR12, NID2, FURIN, GRN, KCTD16, GALNT10, PCBP1, ZMIZ2, SLC31A2, TNS1, ATRAID, NYNRIN, LOX, UBE2L6, COL4A2, RELA, GALNT2, SCYL1, COA3, RNF20, TTI1,
TOM1, LTBP3, TMEM126B, INPPL1, TAP1, CENPB, TUBB6, TOR3A, BST2, GNS, CCDC80, MICALL1, TXN, CCNG1, FGF18, GLRX3, COMMD3, PSKH1, TRIM35, MLEC, ADAMTS2, NCSTN, NUP188, DDX5, P4HA2,
ALDOA, ABHD4, DUSP3, MYOM2, IFIH1, NENF, SLC9A8, AXL, SIGMAR1, IRGQ, RRAGA, AP2A2, SPG11, FBLN5, STIM1, ZNFX1, CHID1, MYBPC3, MTCL2, SPTAN1, SLC39A13, PPP1R37, ADAMTS5, EXT1, SLC25A46,
NR1D2, BCAR1, PDLIM5, MAOA, ATG12, PTPN14, SUSD4, SFI1, CIZ1, MN1, GAS2L1, SNX18, USP54, CTSD, RHOB, MIA3, MAP1A, PSMD8, FAT1, BNIP3, OSBPL5, CHAC1, TAGLN2, CCN2, PNRC1,
SNAP47, COL12A1, SRSF6, BMP1, NDUFS2, SKI, MRGPRE, ARSA, SMAD9, GALK2, B2M, PIGT, POLR2L, CAMSAP1, LHFPL1, INPP5E, LSM10, PPT1, TUT4, WWC2, CLPTM1, NISCH, PALM2AKAP2, TIMP2, SEC23IP,
ARSB, NAGLU, POFUT1, COLEC12, OSGEP, MCOLN1, TMX2, INHBB, PER3, PCDH7, UBE2R2, TEK, SCAF1, KIF1C, MFSD1, NFX1, BSDC1, EDA2R, CPT1A, COL5A1, AGRN, IMPACT, DCAF6, TCIRG1, MXRA7,
COL27A1, PSMA1, PHLDA3, HYAL1, PRNP, ZNF646, SEC16A, SLIT3, FHL1, BTG2, PCNX3, FUBP1, PGGHG, TNRC18, CD81, ATG16L2, RIGI, AK1, CDC42BPG, RPS27A, TM9SF4, SMAD6, GPX1, FBLN2, ATP6AP1,
EXT2, TUBB4B, DCTN3, PLD3, POLG, RUSC2, CSF1, ID1, RPL7A, RBM42, TBC1D2, DBNL, ALDH7A1, HELZ2, STARD7, PKN1, NR1D1, LAMP1, SIRT2, FKBP15, TMEM140, NUP98, TBC1D16, CPNE2, SELENON,
WNT9A, LGALS3BP, IER2, DLG5, NFS1, CNDP2, EGLN2, PDRG1, SMPD1, PTRH1, SERPINH1, VAC14, FAM43A, AP3S1, PIKFYVE, CSK, UAP1L1, CTSB, XIRP2, F11R, FASN, ERGIC3, MAN2B1, BABAM1, CAVIN1,
BAG1, COX6B1, UBN1, SHISA4, SYNPO, SPRY2, FBXO10, MIP, IFI27L2, TMEM184B, ACTN1, PLXNA1, CORO1B, PCDHGC3, B4GALT1, PTPRA, ETFB, CLTA, MCAM, ANGPTL2, PXDN, NPDC1, IRF7, CC2D2A, RNF169,
PTP4A1, XPO6, CREB3, FKBP9, EHD2, CAND2, IFITM10, ENDOD1, ARHGEF1, SFPQ, P2RX7, CYP1B1, AMOTL2, TBC1D9B, MGAT1, ZSWIM8, BAG3, VPS18, HERC2, MGAT4B, CFL1, PPP6R1, TPM2, VIRMA, ST3GAL2,
CCDC68, AAR2, GAA, DLGAP4, VCP, TSPAN4, CEP250, ATP6V0B, ANXA3, CDC123, TRIB1, DUSP8, KIDINS220, MTNR1B, ADGRG6, EGR1, BAHD1, FLRT2, DBP, COL1A1, CAVIN3, TSKU, TP53INP1, TEF, MAP6,
RENBP, SNX30, CHMP2A, CPQ, PLEKHM2, ADAM15, CTSC, GNPDA1, STEAP3, PBXIP1, FAM50A, AEBP1, CEP170, FAM219A, ZC3H4, LIMA1, TLE6, TBC1D9, DMWD, CHI3L1, TMEM127, FSTL1, NUMBL, PARP3, ZC3H7B,
DUSP22, CDIPT, GLMP, GTF3C1, FAM20B, RNASE4, DNAJC30, EPHX1, FNIP2, HOXC13, AP5Z1, MAN2B2, ATP6V0D1, VGLL3, PIK3R4, RALY, CRYAB, CHST12, HEBP1, OGA, TRAPPC14, CDC42BPB, PTPN11, AP3D1, MGRN1,
INF2, FOS, SOX12, HIPK3, EI24, NR3C1, AGGF1, B4GAT1, RNF213, SH3BP4, TPP1, ACTA2, ADAM19

Decreased expression (823):
AARS1, ABCC1, ABCC4, ABCG2, ABR, ACSBG1, ACSL4, ACSL5, ACTG1, ADCY9, ADD3, ADGRA2, ADGRF4, ADM2, AFAP1, AFAP1L2, AFDN, AGAP1, AGPAT4, AHCYL1, AIF1L, AKR1B1, ALDH18A1, ALDH1L2, ALDH3A1,
ALYREF, AMPD3, ANGPTL8, ANKK1, ANKRD1, ANLN, ANP32A, ANP32E, ANTXR1, APLP2, AQP5, ARFGAP3, ARFIP1, ARHGAP18, ARHGAP27, ARHGEF26, ARHGEF5, ARL1, ARMH3, ASAP1, ASAP2, ASNS, ATAD1, ATAD2, ATAD5,
ATP2B1, ATP2B4, ATP5F1B, ATP6V0C, ATP9A, AURKA, AVIL, AXIN1, B3GNT3, BAHCC1, BAIAP2L1, BARD1, BCAR3, BCAT1, BCL2L11, BCL2L15, BICDL1, BLTP3B, BMAL1, BNIP3L, BSG, BST1, BTAF1, BTG1, BUB1B,
BZW2, C15orf62, C1GALT1, C1QTNF1, C2CD5, C5orf24, CA12, CA6, CACNA1G, CAMK1D, CAPG, CAPZA2, CARD10, CAV2, CBX5, CCDC186, CCN4, CCNB1, CCNB2, CCNF, CCR7, CCT2, CD164, CD24, CD2AP,
CD9, CDC25B, CDC27, CDC45, CDC6, CDCA3, CDCA7, CDH3, CDK1, CDK19, CDK4, CDK8, CDSN, CELSR1, CENPI, CEP43, CEP55, CFLAR, CGN, CHAF1A, CHD1, CHD3, CHKA, CHST1, CHST11,
CHTF18, CHUK, CIAO3, CIP2A, CIT, CKS1B, CKS2, CLIC1, CLIC4, CLIC5, CLK1, CLOCK, CLTC, CLU, CMTM4, CNOT6, CNTNAP1, COL6A1, COPB2, COPS5, CORO6, COTL1, CPE, CPNE5, CPNE8,
CPSF7, CRAMP1, CREB3L2, CREB5, CRELD1, CRIP2, CRY1, CRYBG1, CS, CXADR, CXCR4, DAAM1, DAAM2, DAGLA, DAP, DAPK2, DAZAP2, DBN1, DCBLD2, DCK, DCTN2, DDIT3, DDIT4, DDX21, DDX41,
DDX46, DEK, DHRS3, DIAPH3, DIS3, DLG1, DLL1, DMKN, DNAH8, DNAJB4, DNMBP, DNMT1, DPY19L1, DPY19L3, DSPP, DTL, DTX4, DUSP6, DUT, ECI2, ECT2, EDN2, EEF2, EFEMP1, EHD1,
EIF3B, EIF4B, EIF4E, ELF3, ELMO1, ELOB, EML1, EMP1, ENO3, ENPP1, ENTREP1, ENY2, EPB41L1, EPB41L2, EPHA2, EPHB3, EPN2, EPS8, ERGIC1, ERI1, ERLIN1, ERMP1, ERO1A, ERRFI1, EXPH5,
EYA2, EZR, FADS1, FAM111A, FAM120A, FAM135A, FAM193B, FAM20A, FAM234A, FAR1, FBLN1, FBXO2, FCHO1, FER, FER1L6, FEZ2, FFAR4, FGFR1, FKBP4, FKBP5, FLT1, FLYWCH1, FNDC4, FOSL1, FOXM1,
FOXP4, FRMD4B, G3BP2, GCNT1, GCNT2, GDA, GDNF, GEMIN5, GFPT1, GFPT2, GJA1, GLTP, GLUL, GMNN, GNPTAB, GOLPH3, GOLT1B, GOT1, GPBP1, GPD1L, GPD2, GPRC5A, GPT2, GRAMD4, GRB10,
GRK6, GRSF1, GSN, GSTO1, GTF2F1, GTF3C2, GTPBP10, GTPBP2, H1-0, H2AZ1, H3-3B, HADHA, HAGH, HAGHL, HAP1, HAS1, HAX1, HBEGF, HCFC1R1, HEG1, HELLS, HEPHL1, HID1, HILPDA, HIPK2,
HJURP, HK1, HK2, HMGA1, HMGA2, HMGB1, HMGB2, HMGXB4, HMMR, HMOX1, HNRNPA1, HNRNPDL, HS3ST1, HSP90AB1, HSP90B1, IARS1, IFT140, IGFBP3, IGFBP4, IGFBP6, IL1RN, IL22RA1, IL2RG, IL33, INAVA,
INCENP, INSYN1, IPMK, IPO9, IRF5, ISG20, ITGA3, ITGA6, ITGB2, ITGB3, ITGB4, ITGB7, ITPR3, ITPRIP, JAK2, JMJD8, JPT2, KCNK5, KCNU1, KCTD5, KHDC4, KHSRP, KIAA1191, KIAA1217, KIF11,
KIF14, KIF15, KIF22, KLF10, KNTC1, KPNB1, KRT14, KRT16, KRT18, KRT19, KRT6A, KRT8, LAMC2, LANCL3, LAP3, LARP4, LCOR, LDLRAP1, LGALS1, LGALS2, LMAN2, LMBRD1, LMBRD2, LMO4, LNPEP,
LONP1, LPIN2, LPL, LRP1, LRRC1, LRRC40, LRRC59, LRRC8C, LRRN4CL, LSR, LSS, LTA4H, LTBP1, LUC7L, LYAR, MACROH2A1, MAN2A1, MAP3K4, MAP3K5, MAPK14, MAPK6, MAPK8IP3, MARCHF6, MARCKS, MASTL,
MAT2A, MBNL3, MBTD1, MCM10, MCM3, MCM4, MCM5, MCM6, ME1, MEDAG, METAP1, MGAT3, MGP, MICAL3, MICU1, MLLT1, MMP10, MMP17, MOB1B, MORN4, MPC1, MRE11, MRPL18, MSLN, MSRB1,
MTBP, MTCL1, MTSS1, MUC1, MUSTN1, MXI1, MYBBP1A, MYC, MYO10, MYO1B, MYO1D, MYO1E, MYOF, MYOM1, MYZAP, NACA, NACAD, NAP1L1, NASP, NCAM1, NCAPG, NCAPG2, NCAPH, NCK2, NDC1,
NDC80, NDRG1, NEBL, NEDD4L, NEDD9, NES, NFIC, NFIL3, NFXL1, NGEF, NHERF2, NID1, NIPAL1, NIPSNAP1, NMNAT2, NOLC1, NOP16, NOP58, NOPCHAP1, NOS2, NPHP1, NPM1, NPNT, NPR1, NQO2,
NRBP1, NRP2, NSD2, NSG1, NSUN2, NT5DC3, NUCKS1, NUDT4, NUP37, NUP54, NUPR1, OAF, ODC1, OLR1, ORAI2, ORC6, OSBP, OSGIN1, OSMR, OXCT1, PACSIN2, PADI3, PAQR4, PARD3, PCLAF,
PCNP, PCNT, PDAP1, PDE3B, PDE4B, PDGFB, PDGFRA, PDLIM4, PDLIM7, PDPK1, PFAS, PFKFB4, PGAP6, PHACTR1, PHF1, PHF10, PHF5A, PI4K2B, PIGN, PIGQ, PIK3CB, PIM1, PIP5K1B, PKHD1L1, PKMYT1,
PKP1, PLA2G7, PLAU, PLEKHA6, PLEKHH2, PLET1, PLK2, PLK4, PLPP1, PODXL, POLA2, POLQ, POP1, POU6F1, PPAT, PPIC, PPIF, PPIL1, PPM1B, PPP1R13B, PPP2R1A, PPP2R5B, PRAG1, PRDM9, PRDX1,
PRDX5, PRELID1, PREX2, PRG4, PRKAB1, PRKACB, PRKAR1A, PRKCA, PRKCD, PRSS23, PSAP, PSAT1, PSCA, PSMA4, PSMB1, PSMB8, PSPC1, PTGR1, PTGS1, PTGS2, PTMA, PTP4A2, PTPRS, PTPRU, PTTG1IP,
PWP1, QKI, RAB11FIP1, RAB11FIP3, RAB5A, RAB6B, RACGAP1, RAD18, RAD21, RAI14, RALGPS2, RANBP3, RANGAP1, RAP1B, RAP2C, RAPGEF2, RAPGEF3, RASA3, RASSF8, RBFOX2, RBM33, RBM47, RBP4, RBPMS, RCC1,
RDH10, RECQL4, REEP6, RELL1, RFC1, RFTN1, RIC1, RIOK2, RMND5A, RNF112, RNF128, RNF24, RNF4, RNF44, RPA1, RPL7, RPS6KA2, RPSA, RRAS2, RRP1, RRS1, RTCB, RTEL1, RTN3, S100A4,
SARS1, SBSN, SDC3, SDC4, SEC63, SELENOF, SELENOI, SELP, SEMA4F, SEPTIN11, SEPTIN9, SERINC1, SETD5, SFR1, SFT2D2, SFXN1, SGK1, SGO1, SH2D6, SH3D19, SH3GLB1, SH3TC1, SHISA8, SHMT2, SHROOM3,
SIK1, SINHCAF, SLBP, SLC12A8, SLC16A6, SLC1A4, SLC22A23, SLC23A2, SLC25A23, SLC26A1, SLC29A1, SLC30A3, SLC38A1, SLC43A3, SLC44A1, SLC4A4, SLC4A7, SLC6A6, SLC6A9, SLC7A1, SLC7A2, SLCO2A1, SLK, SLURP1, SMAD3,
SMAD5, SMAGP, SMARCA5, SMC2, SMC3, SMC5, SMCHD1, SMTN, SNAI2, SNX9, SOAT2, SORCS2, SOS1, SOX11, SOX9, SP1, SPAG9, SPNS1, SPNS2, SPON2, SPP1, SPRED1, SQSTM1, SRPK1, SRRM2,
SSR1, ST3GAL1, ST3GAL6, ST6GAL1, STAC2, STAP2, STBD1, STEAP2, STK24, STK38, STUB1, STX11, SULF1, SUMO3, SV2C, SYNGR3, SYNJ2, TAB2, TACC3, TAF15, TARS1, TBC1D23, TBC1D31, TBP, TCEA1,
TCF20, TCF23, TCF24, TCIM, TCP1, TEAD4, TECPR1, TENM3, TERF1, TES, TEX30, TFDP1, TFRC, TGM2, THBS3, TIMELESS, TIMP1, TJP2, TM4SF1, TM9SF3, TMED9, TMEM161B, TMEM176A, TMEM263, TMEM39A,
TMEM51, TMPO, TNFAIP2, TNFSF15, TNFSF9, TNIP1, TNKS2, TNNI1, TNS3, TNS4, TNXB, TOMM70, TOP2A, TOPBP1, TPCN1, TPM1, TPX2, TRAF7, TRAM1, TRH, TRIM8, TRIO, TRIP10, TRIP13, TRPV4,
TSPAN15, TSPAN8, TSPAN9, TSPOAP1, TSR3, TTC9, TTLL7, TUBB, TUBB3, TUBB4A, TXNIP, TXNRD1, UBE2C, UBE2G2, UBE2H, UBE2I, UBE2W, UBL3, UBR2, UCHL1, UHRF1, UNKL, UPK3B, USP43, USP6NL,
UTRN, VEGFA, VILL, VLDLR, WARS1, WASF2, WDR43, WDR45B, WT1, WTAP, WWP2, XPOT, YPEL5, YWHAQ, YWHAZ, ZFAND5, ZFP36L2, ZGRF1, ZNF598, ZNF692, ZNF706, ZNF740, ZWILCH

Study: GSE217071
Link: https://rummageo.com/term-search?q=GSE217071
